CPC019 A549 6H-wortmannin-10.0
Homo sapiens, Enrichr library LINCS L1000 Chem Pert

Set type: genes differentially expressed after treatment with a drug or compound
Resource: https://clue.io/

Up-regulated or higher (110):
ADA, ADAMTS13, ADCYAP1, ADRM1, AKIRIN2-AS1, AKR1A1, ANK1, ANP32A, ARHGAP12, ARHGEF16, ARID4B, ASB4, ATF4, ATP6V0E1, BAIAP2, BMAL1, C11orf71, C2orf72, C6orf62, CA4, CACNB2, CACTIN, CASC3, CBLL1, CCDC59,
CCKBR, CFH, CHRNG, CLASP2, CLEC16A, CLPTM1, COTL1, CPN2, CRADD, CSK, CYP2C9, CYP51A1, DENR, ECD, EGOT, EHD2, ELAC2, ELP4, EPS15L1, ERG, ETV2, FAM234B, FFAR2, FOXC2, FOXG1,
FOXI1, FPGS, FRS2, GPER1, GPR22, GREM1, GRIN2D, GTF2H3, H2BC21, HBS1L, HCCS, HEMK1, HESX1, HIGD1B, HNRNPD, HTR5A, HTRA2, IFT122, IGF1R, INTS9, ITGA2B, ITIH3, JAK3, KIAA0753, KIF22,
KIF2C, KIRREL1, LRPAP1, LSM14A, MALT1, MPC2, MRPL12, NCR1, NOS3, NPHP4, NR0B1, NR0B2, NSG1, PDLIM2, PKP3, PPARG, PPIC, PPP1R7, PRCP, PROS1, PTK2B, PTMA, RBM6, SEC63, SNX6,
SPACA9, SQOR, STK10, SYK, TM4SF1, TRIM13, VIPAS39, WSB1, ZNF821, ZNF83

Down-regulated or lower (107):
ACKR4, GYG2, AP1S2, DHRS2, DPY19L2P2, PRB1, CACNA1I, GCNT3, FAT1, CBLB, COBLL1, ALDOA, BDH2, RETREG2, SINHCAF, ARRB2, ARF1, DNAH17, EVA1B, IGFBP1, UBE3C, AGPAT5, ABCC6, ERG, PUM2,
JTB, COL4A3, ESS2, IL6ST, NFKBIE, KNOP1, RBCK1, CDK16, CDH6, CSF2RA, IDH3A, SMYD3, ATXN1, CHD8, ELAVL4, FAM149B1, CDK7, TBP, BMP1, P2RY14, IFNAR1, ELSPBP1, CEACAM5, CASP1, DICER1,
DMC1, HTR2C, INSIG1, GP2, EED, TOR1A, GTF2E2, FAM120A, SESN1, AURKA, APEH, ATF7IP, GBP2, GTF2H4, HLTF, BTD, HTR3A, ACRV1, ITGB5, ANK1, BCAT2, GINS2, HLF, FKBP4, LINC01565,
ATP8B2, CASP10, NPM1, ADCK2, COX7B, CHD7, LINC00574, TIMELESS, ACOX1, AP1S1, CSRNP2, DUSP1, BPI, CLEC1B, HUS1, FXYD5, DNPH1, FGA, NALF2, ASIC1, NCKAP1, IMPG1, DNAJC4, PDIA6, DPP6,
CDC27, YRDC, CILP, BAHD1, GABRQ, TCF3, NPAS2
